Organism: Homo sapiens
Source: Enrichr library LINCS L1000 Chem Pert
Set type: genes differentially expressed after treatment with a drug or compound
Resource: https://clue.io/

Up-regulated or higher (36):
ADD3 ANKRD10 ANO1 ARL3 ATF3 CA12 CDH1 CDK2AP1 CDKN1B CXCL2 CXCL8 DDIT4 DEPTOR DSP EPCAM EPHA3 FOLR1 FOSB GATA3 GCH1 GPNMB IGHD KLF6 NFIL3 NFKBIA
NR4A2 PIK3R1 RGS2 SCGB1D2 SCGB2A1 SCGB2A2 SIK1 SRRM2 TCIM TNNC1 WFDC2

Down-regulated or lower (36):
ADORA2B, ADRB2, AKAP12, AMIGO2, ARHGDIB, BCL2L1, CANT1, CHST2, DKK1, DSC2, EIF5, FOSL1, FSTL1, GPI, IGHD, KDM3A, MALL, MICAL2, MYC, NPY1R, NUP85, PCNA, PDGFD, PTPRK, RRAS2,
S100A12, S100A7, SERPINB2, SLC16A3, SNX11, SRGN, TBP, THBS1, TLE1, TM4SF1, TUBA4A

Set: LJP005 MDAMB231 3H-HG-5-113-01-10
